Gene list: CPC006 SW480 6H-bx-795-10.0
Species: Homo sapiens
Database: Enrichr library LINCS L1000 Chem Pert
Set type: genes differentially expressed after treatment with a drug or compound
Resource: https://clue.io/

Up-regulated or higher (112):
- KIF20A (kinesin family member 20A)
- ZRSR2 (zinc finger CCCH-type, RNA binding motif and serine/arginine rich 2)
- C6orf62 (chromosome 6 open reading frame 62)
- ZNF783 (zinc finger protein 783)
- ABCA6 (ATP binding cassette subfamily A member 6)
- ZNF79 (zinc finger protein 79)
- EID1 (EP300 interacting inhibitor of differentiation 1)
- ALDOA (aldolase, fructose-bisphosphate A)
- DNM1L (dynamin 1L)
- PRPF4 (pre-mRNA splicing tri-snRNP complex factor PRPF4)
- NPR2 (natriuretic peptide receptor 2)
- NUP93 (nucleoporin 93)
- CASKIN2 (CASK interacting protein 2)
- CMAS (cytidine monophosphate N-acetylneuraminic acid synthetase)
- CIAPIN1 (cytokine induced apoptosis inhibitor 1)
- AKR1C3 (aldo-keto reductase family 1 member C3)
- ABCA5 (ATP binding cassette subfamily A member 5)
- CHN2 (chimerin 2)
- CMPK1 (cytidine/uridine monophosphate kinase 1)
- HMGA2 (high mobility group AT-hook 2)
- XBP1 (X-box binding protein 1)
- CCKAR (cholecystokinin A receptor)
- PGGT1B (protein geranylgeranyltransferase type I subunit beta)
- ADCY2 (adenylate cyclase 2)
- OR7C1 (olfactory receptor family 7 subfamily C member 1)
- ZSCAN12 (zinc finger and SCAN domain containing 12)
- CLEC1B (C-type lectin domain family 1 member B)
- ING1 (inhibitor of growth family member 1)
- KPNA6 (karyopherin subunit alpha 6)
- EXT1 (exostosin glycosyltransferase 1)
- EP300 (EP300 lysine acetyltransferase)
- ANK2 (ankyrin 2)
- RASGRP2 (RAS guanyl releasing protein 2)
- FAM30A (family with sequence similarity 30 member A)
- ZNF839 (zinc finger protein 839)
- LHCGR (luteinizing hormone/choriogonadotropin receptor)
- CDV3 (CDV3 homolog)
- ZNF84 (zinc finger protein 84)
- IDUA (alpha-L-iduronidase)
- TRPM3 (transient receptor potential cation channel subfamily M member 3)
- AURKA (aurora kinase A)
- HTR5A (5-hydroxytryptamine receptor 5A)
- IL17RC (interleukin 17 receptor C)
- PLXND1 (plexin D1)
- KCND3 (potassium voltage-gated channel subfamily D member 3)
- CLIP1 (CAP-Gly domain containing linker protein 1)
- POLR1HASP (POLR1H antisense, pseudogene)
- ITCH (itchy E3 ubiquitin protein ligase)
- ERG (ETS transcription factor ERG)
- AFF1 (ALF transcription elongation factor 1)
- ZNRF4 (zinc and ring finger 4)
- BCL10 (BCL10 immune signaling adaptor)
- ZNF329 (zinc finger protein 329)
- LOC100508797
- DNTTIP2 (deoxynucleotidyltransferase terminal interacting protein 2)
- ZNF787 (zinc finger protein 787)
- NR3C1 (nuclear receptor subfamily 3 group C member 1)
- DHRS7 (dehydrogenase/reductase 7)
- AGAP2 (ArfGAP with GTPase domain, ankyrin repeat and PH domain 2)
- STX1A (syntaxin 1A)
- ZYX (zyxin)
- SYNRG (synergin gamma)
- CREB1 (cAMP responsive element binding protein 1)
- PHC1 (polyhomeotic homolog 1)
- EPB41L3 (erythrocyte membrane protein band 4.1 like 3)
- ANK1 (ankyrin 1)
- HMBS (hydroxymethylbilane synthase)
- DPM2 (dolichyl-phosphate mannosyltransferase subunit 2, regulatory)
- NMT1 (N-myristoyltransferase 1)
- CHML (CHM like Rab escort protein)
- GTF2H2B (general transcription factor IIH subunit 2B (pseudogene))
- NEU2 (neuraminidase 2)
- CPNE3 (copine 3)
- KCNJ12 (potassium inwardly rectifying channel subfamily J member 12)
- ATXN10 (ataxin 10)
- CENPM (centromere protein M)
- NR0B1 (nuclear receptor subfamily 0 group B member 1)
- CLN8 (CLN8 transmembrane ER and ERGIC protein)
- EMC7 (ER membrane protein complex subunit 7)
- ZNHIT6 (zinc finger HIT-type containing 6)
- CDH3 (cadherin 3)
- MFNG (MFNG O-fucosylpeptide 3-beta-N-acetylglucosaminyltransferase)
- IPO5 (importin 5)
- ZNHIT3 (zinc finger HIT-type containing 3)
- RBM42 (RNA binding motif protein 42)
- MRPL24 (mitochondrial ribosomal protein L24)
- LOXL3 (lysyl oxidase like 3)
- CD81 (CD81 molecule)
- MLEC (malectin)
- ZNHIT2 (zinc finger HIT-type containing 2)
- PHKB (phosphorylase kinase regulatory subunit beta)
- BCKDK (branched chain keto acid dehydrogenase kinase)
- ZP2 (zona pellucida glycoprotein 2)
- HSPG2 (heparan sulfate proteoglycan 2)
- PKIG (cAMP-dependent protein kinase inhibitor gamma)
- L1CAM (L1 cell adhesion molecule)
- NPAS1 (neuronal PAS domain protein 1)
- CLN3 (CLN3 lysosomal/endosomal transmembrane protein, battenin)
- ZNF768 (zinc finger protein 768)
- PNOC (prepronociceptin)
- ALDH18A1 (aldehyde dehydrogenase 18 family member A1)
- CCND2 (cyclin D2)
- ZPBP (zona pellucida binding protein)
- CASP1 (caspase 1)
- INF2 (inverted formin 2)
- CRBN (cereblon)
- CFH (complement factor H)
- ANKRD12 (ankyrin repeat domain 12)
- A4GALT (alpha 1,4-galactosyltransferase (P1PK blood group))
- ALDH9A1 (aldehyde dehydrogenase 9 family member A1)
- CCNC (cyclin C)
- ITGA10 (integrin subunit alpha 10)

Down-regulated or lower (49):
IGFBP3, FKBP1A, RPAP1, GTF2E2, TXN, KDELR2, AHNAK, CDK10, CD6, NIPSNAP1, HTR3A, BLTP1, AMACR, BABAM2, FAM149B1, HCG4B, ETHE1, ATOX1, CAPRIN1, PTPRF, CTSE, KCNF1, MAP2K3, CSGALNACT2, GGA1,
DUSP4, TRAPPC13, AP3S2, ATXN7L1, HTRA1, IL1B, BPI, EBAG9, APBB2, GATA3, GALR3, COLGALT2, ADCK2, GM2A, AKR1C1, DSP, CAPNS1, ABHD2, HPRT1, CHD3, AVEN, AMN, ADCY9, TRAM2
